Set: LJP009 HCC515 24H-SYK-inhibitor-0.12
Species: Homo sapiens
Database: Enrichr library LINCS L1000 Chem Pert
Set type: genes differentially expressed after treatment with a drug or compound
Resource: https://clue.io/

Up-regulated or higher (30):
AZU1 CCND1 CXCL8 ID1 HLA-DQA1 TSPAN6 SPRED2 PIGB FABP5 PDE4B STIMATE POSTN JCHAIN PRTN3 RBPMS ARMCX2 IGKC ODC1 ELANE HLA-DQB1 SORBS2 CNN3 TSC22D1 CXCL2 CXCL1
MPO PLCB4 RGS5 IGKV1-5 PYCR1

Down-regulated or lower (34):
ACTB, CLIC3, CYP1B1, DAB2, DAPK1, DSP, F13A1, FCGR2A, FGFR3, GRB14, HACD3, HES1, HOPX, HTRA1, LPAR6, MEG3, MKNK1, MUC5B, NRIP3, OSR2, PERP, PLA2G2A, PLXNC1, PPBP, RBP4,
SERPINA1, SERPINA5, SLC16A7, SOX4, STAB1, TACC1, TENT4A, TRIM29, WNT5A
